Set: prasterone-6673
Species: Homo sapiens
Database: Harmonizome dataset CMAP Signatures of Differentially Expressed Genes for Small Molecules
Set type: small molecule perturbation
Association: gene-small molecule associations by differential expression of gene following small molecule perturbation
Measurement: gene expression by microarray

Increased expression (99):
ACRV1, ADAM11, ADAM22, AFDN, AKR1C2, APLP2, ARHGAP28, AURKC, BAZ1B, BCL11B, BCO1, BMP4, CAMSAP1, CASP1, CASP2, CBFA2T2, CCNO, CD160, CDC14B, CHML, COL14A1, COL5A1, CRHR1, CTSZ, CWH43,
CXCR4, DDX51, DHRS9, DNAJB12, ELSPBP1, ENOX1, EPB41L4B, FBXO40, FLT3LG, FZD10, FZD9, GAD2, GDPD3, HMOX1, ICAM1, IGSF6, ING4, IZUMO4, KCNAB1, KCNJ5, KIF25, KRT33A, MAP3K13, MAPK11, MLLT10,
N4BP2L2, NEK9, NOX1, NRXN2, OAS1, PCP4, PDE4C, PDGFA, PFDN6, PIGQ, PKD1, PKP1, PLEK, PLEKHA1, PPP1R7, PRDM2, PTGDS, PTPN11, PVR, RAPGEFL1, RASAL2, RB1, RPL13, SARM1, SFRP4,
SIRT4, SKP2, SMAD6, SPON1, SPPL2B, SRGAP3, ST3GAL6, STK4, TFDP3, THOC5, TJP3, TLK1, TLL1, TM6SF2, TMEM63A, TMPRSS6, TPM3, TRIM49, TXNRD2, WSB1, ZBTB17, ZNF225, ZNF24, ZNF573

Decreased expression (99):
- ADAMTS3 (ADAM metallopeptidase with thrombospondin type 1 motif 3)
- ADAP2 (ArfGAP with dual PH domains 2)
- ADTRP (androgen dependent TFPI regulating protein)
- ALDH2 (aldehyde dehydrogenase 2 family member)
- ARHGEF5 (Rho guanine nucleotide exchange factor 5)
- ARMCX2 (armadillo repeat containing X-linked 2)
- ATAD5 (ATPase family AAA domain containing 5)
- B3GNT3 (UDP-GlcNAc:betaGal beta-1,3-N-acetylglucosaminyltransferase 3)
- B4GALNT1 (beta-1,4-N-acetyl-galactosaminyltransferase 1)
- BCOR (BCL6 corepressor)
- BMP15 (bone morphogenetic protein 15)
- C1orf21 (chromosome 1 open reading frame 21)
- CBL (Cbl proto-oncogene)
- CCDC198 (coiled-coil domain containing 198)
- CCDC88C (coiled-coil and HOOK domain protein 88C)
- CCL27 (C-C motif chemokine ligand 27)
- CCT6B (chaperonin containing TCP1 subunit 6B)
- CDIP1 (cell death inducing p53 target 1)
- CPNE7 (copine 7)
- CTC1 (CST telomere replication complex component 1)
- DBNDD1 (dysbindin domain containing 1)
- DLL3 (delta like canonical Notch ligand 3)
- DTX2 (deltex E3 ubiquitin ligase 2)
- ELP6 (elongator acetyltransferase complex subunit 6)
- EPHX2 (epoxide hydrolase 2)
- ERF (ETS2 repressor factor)
- FAM86C1P (family with sequence similarity 86 member C1, pseudogene)
- FBRS (fibrosin)
- FRS3 (fibroblast growth factor receptor substrate 3)
- GABBR1 (gamma-aminobutyric acid type B receptor subunit 1)
- GALK1 (galactokinase 1)
- GMPR (guanosine monophosphate reductase)
- GNG4 (G protein subunit gamma 4)
- GNG7 (G protein subunit gamma 7)
- GPC3 (glypican 3)
- GRAMD1C (GRAM domain containing 1C)
- H2AC14 (H2A clustered histone 14)
- H2AJ (H2A.J histone)
- H2BC15 (H2B clustered histone 15)
- H4C5 (H4 clustered histone 5)
- HAMP (hepcidin antimicrobial peptide)
- HNRNPA3P1 (heterogeneous nuclear ribonucleoprotein A3 pseudogene 1)
- HOXA2 (homeobox A2)
- HOXA4 (homeobox A4)
- HOXC10 (homeobox C10)
- HOXC8 (homeobox C8)
- HSF2BP (heat shock transcription factor 2 binding protein)
- IFT54 (intraflagellar transport 54)
- IFT70A (intraflagellar transport 70A)
- IL17RA (interleukin 17 receptor A)
- KLHL28 (kelch like family member 28)
- KLK7 (kallikrein related peptidase 7)
- KRT37 (keratin 37)
- LAMC3 (laminin subunit gamma 3)
- LOC730101 (uncharacterized LOC730101)
- LRFN3 (leucine rich repeat and fibronectin type III domain containing 3)
- MAP3K7CL (MAP3K7 C-terminal like)
- MATCAP2 (microtubule associated tyrosine carboxypeptidase 2)
- MGAT4A (alpha-1,3-mannosyl-glycoprotein 4-beta-N-acetylglucosaminyltransferase A)
- MTSS2 (MTSS I-BAR domain containing 2)
- MYL12A (myosin light chain 12A)
- MYO1D (myosin ID)
- MYO1F (myosin IF)
- NUP42 (nucleoporin 42)
- OLFML2A (olfactomedin like 2A)
- OLFML3 (olfactomedin like 3)
- OR2F1 (olfactory receptor family 2 subfamily F member 1)
- PLXNB3 (plexin B3)
- PRKACG (protein kinase cAMP-activated catalytic subunit gamma)
- PRKAR2B (protein kinase cAMP-dependent type II regulatory subunit beta)
- RAB40A (RAB40A, member RAS oncogene family)
- RPH3A (rabphilin 3A)
- SCN8A (sodium voltage-gated channel alpha subunit 8)
- SEMA4D (semaphorin 4D)
- SETD1B (SET domain containing 1B, histone lysine methyltransferase)
- SGK2 (serum/glucocorticoid regulated kinase 2)
- SIRAL2 (SIR2 antiphage like 2)
- SLC9A8 (solute carrier family 9 member A8)
- SPINK5 (serine peptidase inhibitor Kazal type 5)
- SPSB1 (splA/ryanodine receptor domain and SOCS box containing 1)
- SPTBN2 (spectrin beta, non-erythrocytic 2)
- SSR3 (signal sequence receptor subunit 3)
- STAG3 (STAG3 cohesin complex component)
- TCTN2 (tectonic family member 2)
- TFAP4 (transcription factor AP-4)
- THBS3 (thrombospondin 3)
- TMEM209 (transmembrane protein 209)
- TRAF2 (TNF receptor associated factor 2)
- TRMT2B (tRNA methyltransferase 2B)
- TUBA4B (tubulin alpha 4b)
- VEGFB (vascular endothelial growth factor B)
- VGF (VGF nerve growth factor inducible)
- VPS33A (VPS33A core subunit of CORVET and HOPS complexes)
- WFDC2 (WAP four-disulfide core domain 2)
- ZNF264 (zinc finger protein 264)
- ZNF391 (zinc finger protein 391)
- ZNF426 (zinc finger protein 426)
- ZNF611 (zinc finger protein 611)
- ZNF76 (zinc finger protein 76)
